Gene set: CPC005 A375 24H-hydroxytacrine maleate (r,s)-10.0
Species: Homo sapiens
Database: Enrichr library LINCS L1000 Chem Pert
Set type: genes differentially expressed after treatment with a drug or compound
Resource: https://clue.io/

Up-regulated or higher (62):
- ABCC8 (ATP binding cassette subfamily C member 8)
- ACSF2 (acyl-CoA synthetase family member 2)
- ADAM10 (ADAM metallopeptidase domain 10)
- AKAP13 (A-kinase anchoring protein 13)
- ALG8 (ALG8 alpha-1,3-glucosyltransferase)
- ALMS1 (ALMS1 centrosome and basal body associated protein)
- ALOX5AP (arachidonate 5-lipoxygenase activating protein)
- APOA1 (apolipoprotein A1)
- ARIH2 (ariadne RBR E3 ubiquitin protein ligase 2)
- ATG12 (autophagy related 12)
- ATP11B (ATPase phospholipid transporting 11B (putative))
- ATP2B2 (ATPase plasma membrane Ca2+ transporting 2)
- B9D1 (B9 domain containing 1)
- BMP3 (bone morphogenetic protein 3)
- CD163 (CD163 molecule)
- CD40 (CD40 molecule)
- CLIP1 (CAP-Gly domain containing linker protein 1)
- CLN8 (CLN8 transmembrane ER and ERGIC protein)
- COL4A3 (collagen type IV alpha 3 chain)
- COX7C (cytochrome c oxidase subunit 7C)
- CPA2 (carboxypeptidase A2)
- CRY2 (cryptochrome circadian regulator 2)
- CSK (C-terminal Src kinase)
- CXCR5 (C-X-C motif chemokine receptor 5)
- CYP2E1 (cytochrome P450 family 2 subfamily E member 1)
- CYP2J2 (cytochrome P450 family 2 subfamily J member 2)
- DKK3 (dickkopf Wnt signaling pathway inhibitor 3)
- DNMT1 (DNA methyltransferase 1)
- DPF2 (double PHD fingers 2)
- EIF2B3 (eukaryotic translation initiation factor 2B subunit gamma)
- EZH1 (enhancer of zeste 1 polycomb repressive complex 2 subunit)
- HDC (histidine decarboxylase)
- HUNK (hormonally up-regulated Neu-associated kinase)
- HUS1 (HUS1 checkpoint clamp component)
- IGKC (immunoglobulin kappa constant)
- IKZF1 (IKAROS family zinc finger 1)
- INVS (inversin)
- ITGA7 (integrin subunit alpha 7)
- ITGA8 (integrin subunit alpha 8)
- ITGB6 (integrin subunit beta 6)
- ITPR1 (inositol 1,4,5-trisphosphate receptor type 1)
- JPT2 (Jupiter microtubule associated homolog 2)
- KBTBD2 (kelch repeat and BTB domain containing 2)
- KCNMA1 (potassium calcium-activated channel subfamily M alpha 1)
- L1CAM (L1 cell adhesion molecule)
- MRM1 (mitochondrial rRNA methyltransferase 1)
- NPR2 (natriuretic peptide receptor 2)
- NPRL3 (NPR3 like, GATOR1 complex subunit)
- NR0B2 (nuclear receptor subfamily 0 group B member 2)
- NRF1 (nuclear respiratory factor 1)
- PLIN3 (perilipin 3)
- PODNL1 (podocan like 1)
- POLR3G (RNA polymerase III subunit G)
- PRNP (prion protein (Kanno blood group))
- PSORS1C2 (psoriasis susceptibility 1 candidate 2)
- SNHG20 (small nucleolar RNA host gene 20)
- SNRPD3 (small nuclear ribonucleoprotein D3 polypeptide)
- SOS2 (SOS Ras/Rho guanine nucleotide exchange factor 2)
- STK39 (serine/threonine kinase 39)
- TBC1D1 (TBC1 domain family member 1)
- TCF3 (transcription factor 3)
- ZNF329 (zinc finger protein 329)

Down-regulated or lower (24):
- BLOC1S1 (biogenesis of lysosomal organelles complex 1 subunit 1)
- BLNK (B cell linker)
- CASKIN2 (CASK interacting protein 2)
- CYP2A7 (cytochrome P450 family 2 subfamily A member 7)
- IKBKB (inhibitor of nuclear factor kappa B kinase subunit beta)
- PAGR1 (PAXIP1 associated glutamate rich protein 1)
- CDKN1C (cyclin dependent kinase inhibitor 1C)
- CIB2 (calcium and integrin binding family member 2)
- ARHGAP25 (Rho GTPase activating protein 25)
- CCNF (cyclin F)
- KYAT3 (kynurenine aminotransferase 3)
- SMAD3 (SMAD family member 3)
- CCT8L2 (chaperonin containing TCP1 subunit 8 like 2)
- SEC22B (SEC22 homolog B, vesicle trafficking protein)
- MELK (maternal embryonic leucine zipper kinase)
- ACO2 (aconitase 2)
- HESX1 (HESX homeobox 1)
- CD33 (CD33 molecule)
- CD47 (CD47 molecule)
- FSHB (follicle stimulating hormone subunit beta)
- FZD7 (frizzled class receptor 7)
- DRD1 (dopamine receptor D1)
- BNC2 (basonuclin zinc finger protein 2)
- CDH4 (cadherin 4)
